Organism: Homo sapiens
Source: Enrichr library L1000 Kinase and GPCR Perturbations
Set type: genes differentially expressed after knockdown, knockout, mutation or overexpression of the named gene
Resource: https://clue.io/

Up-regulated or higher (300):
CSNK1A1, SAT1, SMOX, RPL5, PRSS1, SLC7A4, COQ8B, OR7E87P, PSAP, MYH15, SLC49A3, CCDC144A, TRHR, ACSL6, PIK3R2, LOC100093698, ZNF343, LMAN2, IGFBP5, CDH8, TNK2, MYL1, NRP2, VPS28, RGS12,
CHRNB4, ZNF154, OR1E1, GRPR, BMP8B, MAML3, C3orf36, RPL15, GOLGA8G, ZNF135, LINC00837, GABRA4, NPDC1, ZNF16, HCG4, IFT56, OR2W1, ACTA1, KREMEN2, IL12B, SYN3, SLC5A12, ADAM10, RBM26, GPR75,
WHR1, FGD2, CA11, PAX3, B3GALT5, LOC257152, LOC100272216, MAP3K20, ANAPC1, RHCE, EDDM3A, VPS37C, QPCTL, KCNMB3, TBX1, PLCL2, ZNF576, PHF14, ATP8B1, RABGAP1L, SLC4A10, KIR3DL1, BRSK2, DMC1, GCNT4,
HSF1, RNF17, ZNF695, LOC100131298, ZNF675, IFNA16, OR6A2, ZNF41, VRTN, POU3F3, ITGB1, KRTAP1-3, PPBPP2, IFNW1, LRP12, CSN3, SUGP1, LRRTM4, AKT2, UFC1, OR7C1, KIR2DL3, C6orf62, TAF6L, ZXDB,
ADD2, ALX3, PNN, OR2J2, FLJ11710, RNF40, XDH, KCNV2, PCDH11Y, AFF2, MAGEB4, H3-4, VENTXP1, MAP2K5, RHBDL1, SNX29P2, IQSEC2, XKR8, FLJ42627, GALR1, HEXA-AS1, ATP6V1H, TTC22, PPAN, CYLC1,
LOC100506469, CD22, PI4K2A, N4BP2L2-IT2, CTAG2, SPO11, SMG7-AS1, URB1, ZNF205-AS1, PBXIP1, GLRB, KLRA1P, GABRA6, TRPC5, ADGRB2, LINS1, NAT8B, SAMD4A, MYO16, LRP1B, LRRN2, PGR, GNRH1, SLITRK2, FAT1,
TKTL1, OR2B6, HR44, P2RX2, CEP290, WNT1, BTN2A3P, AMOT, RAB9BP1, QRSL1, FOXE3, IFIH1, MTRF1L, LARGE1, GPR6, ZNF407, RAVER2, GHRHR, TNNT2, CRHR1, KCNK13, IRF2BP1, AVPR1A, CPA1, RPL13P5,
TRAF3IP2, CCDC82, RARS2, FZD9, OR1A1, LYPLA2P1, HRH4, CCDC40, ZNF355P, DRD3, JAK2, TNNI1, CD1B, IFNA5, RNF19B, PRO2964, SEMG2, USP27X, PRDM10, GYPB, GPRC5D, FCGR1A, MGAT5, SNX29, MATN3,
ICAM3, ETV5, MIR600HG, PCDHGB5, ATXN3L, IL4, CHD2, RPS6KA6, KCND2, MBTD1, FBXW7, EFNA2, MLNR, PDE12, NR5A1, SLC9A7, HES2, NPHP1, SEMA4F, GPR21, NYX, PRDM12, S100A5, UNC45A, MYL11,
ADAMTS20, GRM7, LOC100287483, HAND2-AS1, TMEM94, PTH, OR3A1, DUSP8, TRMT9B, CADPS, GPR12, HRC, FGF23, SAP30L-AS1, RPL23AP7, MYB, IGHV5-78, GARNL3, SEPTIN2, CEP112, PVRIG, EDA, ASB4, ZNF696, GDNF,
IL22, ZBTB7A, CRISP1, TAF1A, NOTCH1, PRKN, HSPA6, SYCE1L, GRM5, ZNF574, IQCH, MLXIP, STAMBPL1, KIAA1614, DOT1L, NOX3, SLC6A2, TBC1D31, KRT35, CFAP46, E2F2, COL9A1, OR10H3, TAPT1, AKAP8,
ZNF471, ANKMY1, KCNMA1, MYF5, JPH3, FAABTP, MGC13053, GTPBP10, ALPK1, TPSAB1, MMADHC, KNL1, MYCNOS, MICOS10P1, ZNF428, B3GALT2, MTMR7, KLRC4, MTUS2, TRAF3, AXIN1, KLHL25, PRDM11, HOXD9, KIRREL1

Down-regulated or lower (300):
ACAP1, ACAT1, ACSBG1, ACSM1, ADAMTS7, AGXT, AMELY, ANKFY1, AP1B1, APAF1, APBA1, API5, ARB2A, ARHGAP12, ARHGEF12, ARNT, ARPC1A, ASTE1, ATF6B, ATP13A2, ATP6V1G2, B2M, B3GAT3, BABAM2, BCKDHB,
BCL2, BLVRA, BTBD2, C11orf16, C1orf159, C1orf174, C1QBP, C5, CACNA2D1, CASP6, CASR, CCDC57, CCKBR, CD248, CD69, CDC14B, CDC42, CDC42EP4, CDH22, CDK4, CDK5RAP2, CDR2L, CEMP1, CFAP410, CFH,
CGRRF1, CHD7, CHEK2, CLCC1, CLCN1, CLSTN1, COMMD8, COPB2, CORO2A, CORT, COX16, CPS1-IT1, CRH, CSRP1, CUL2, CYBA, CYP19A1, DCAKD, DGCR6L, DHTKD1, DNM1, DPF3, DUSP14, ECHDC3, EIF2B3,
EIF4B, ELAVL4, ENOSF1, ENY2, ERMAP, ESPN, EXOSC2, EYA4, FABP4, FAM114A2, FBXL2, FBXO9, FBXW2, FES, FHL3, FKBP3, FLT3LG, FOCAD, FRS3, GAPVD1, GEMIN6, GET1, GINS2, GLP1R, GPC1,
GPD2, GPR107, GSK3A, GSTM1, GSTM2, GSTT4, GTF2E1, HDGF, HEATR1, HERC3, HLX, HNF4A, HOXA4, HRAS, HS1BP3, HSBP1, HSD17B4, HSPA14, HTR6, IFT52, IL12RB1, ILK, ILRUN, INTS7, ITGAM,
ITGB1BP1, ITGB3BP, KCNB2, KIAA0586, KIF1C, KIFBP, KLHL1, KLRG1, KRT83, KYAT1, LHX5, LILRA1, LIME1, LOC440434, LOC79999, LPAL2, LRRC42, LSS, LYVE1, MAB21L1, MBOAT7, MED21, METTL18, MGAT2, MOB4,
MORF4L2, MOSPD2, MPHOSPH9, MRE11, MRPS22, MTSS2, MXD3, MYO1F, NABP2, NCAPG2, NCBP1, NDUFAF5, NECAB3, NEDD8, NELL1, NFKBIB, NR1H2, NR2F2, NSL1, NUDT3, NUP188, OBSCN, ORC2, OTULINL, PAFAH1B2,
PARL, PARP2, PARVB, PASK, PCNT, PCSK6, PCYOX1, PDHB, PEX5, PHAF1, PIGO, PIK3R4, PLK1, PLSCR1, PMPCA, PMPCB, POLL, POLR2J, PPARG, PPP2CA, PPP2R3C, PPP4R2, PRAMEF11, PRDX6, PRKACG,
PRKRIP1, PRL, PRPF18, PSMA3, PSMB4, PSMD4, PTCD1, PWP1, PYHIN1, QSER1, RAB4A, RABL3, RALB, REEP5, RFC2, RFC5, RGS16, RHOG, RNF2, RPL27A, RPL28, RPL32, RPL39, RPLP1, RPP30,
RPS13, RPS15A, RPS19, RPS23, RPS27, RPS28, RPS6KA1, RPS6KA4, RSPH14, SAC3D1, SC5D, SCYL3, SDHB, SEC11A, SEM1, SENP3, SETD1A, SETD4, SFRP4, SKP1, SLC16A10, SLC17A4, SLC25A14, SLC33A1, SLC37A4,
SLC8A2, SNRNP35, SNRPC, SNRPD3, SORBS3, SPCS1, SPDL1, SREBF1, SRRM1, STARD8, SUMO1, SYT11, TACSTD2, TADA3, TBC1D10B, TBXAS1, TCF25, TEFM, TIMM23, TMEM14A, TMEM214, TMEM258, TMEM50B, TMLHE, TNFRSF25,
TNFRSF8, TPRA1, TRMO, TRMT2B, TUBD1, UBC, UBE2L6, UBE2N, UBE4A, UNC119B, UNC5C, UNKL, UQCR10, UTP11, VCP, VCPIP1, VIPR2, WDFY3, WWTR1, YY2, ZBTB22, ZKSCAN3, ZNF143, ZNF226, ZNF384

Gene list: GPR152 knockdown 96h A375
